Organism: Homo sapiens
Source: CM4AI KOLF21J CRISPRi Gene Perturbation Atlas, Harmonizome

Up-regulated genes (241):
MNX1 GBX1 GSTA1 IGFL2 TIGD3 SLFN12L ZBTB44 CACNA1I PCDHGC4 ADRB3 EPGN LSP1 SLC6A12 CA5A CLDN22 MAG SELE CIMIP6 MYO16 MORF4L1 SPAG6 GPR78 CAMP HES7 TAF10
GBX2 BECN2 SS18L1 ALDOB THOC6 CCL5 CD3E CHRD PTGER3 CLCA4 CDYL2 GOLGA8T SCHIP1 RTL1 LRRC46 NBPF11 LACC1 TMEM88 TFEC SCD NLRP6 PTGER1 WDR87 CYP4F12 H3C3
ADGRG1 ACTL10 CLCC1 ADPRHL1 MLH1 TM4SF1 PRPS2 ADGRE3 PMPCA TMEM14B MYBPC3 CFAP119 H2AC25 DMRTC1 KLK12 NPIPB9 SERINC3 GPR83 HABP2 RHOJ THOC3 FAR1 SMIM35 ARSF ESPNL
PDSS2 NUPR1 SSTR5 DNAJB7 DUSP8 ZNF766 CYP2D6 OSBPL9 LPL TCN1 MEIS1 TTC22 F5 CEMP1 AHSG CALCRL RUNX1 ECSIT WRN SPMIP11 CFAP54 SLC30A2 OPA1 UBE2L5 ANKRD1
PDCD1LG2 ZG16B LY6G6C PRMT1 CCT6A ZSCAN9 SLC25A31 ZMYND10 PPP1R27 VXN TWF1 HACD3 ACOX2 CAMK1 SUPT20HL2 CD226 RHBDD3 ANGPTL3 C5AR2 TCAF2 SMIM31 TARM1 GIMAP4 MIOX DYRK2
LMOD3 ARGFX TGM3 PVRIG COL16A1 DBN1 GALNTL5 GOLGA6A CTH SCGB1A1 CABCOCO1 TEX36 TMEM40 PFN4 PRSS41 ROBO4 RRAD COA7 CNTF ASB17 ZNF326 ZNF157 TACR2 GDF9 CFAP299
NUTF2 OR13G1 SIGLEC11 VWA5B2 KLF10 SYNDIG1L UCN3 CALHM3 HCRT GABRR1 JAK1 GJB5 KCNJ9 POLR3A DAO PSMA8 AMBP CFAP97D1 CRTAM UPK1A LY6G6D CRYGN EIF3CL C6 WFIKKN2
RSPH10B KLHL6 RNF125 WDR64 UBE3A OTOF BTNL2 MSLN FAM221B ZNF653 DLG1 TMA16 XKR3 GPR55 FOLR1 MCPH1 TMIGD2 PLCXD3 BTNL8 OLIG2 SLC39A12 OR52P1 FSAF1 F13A1 NDNF
TMEM86B PARP15 ECH1 TWIST1 PIGS CACNG3 CST11 APOL6 HEBP2 NEK10 TBX1 HLA-G ACOT11 ELK1 KCNE4 DHRS11 DES ZFP92 S100G SPATA3 PDILT HAAO PKDREJ ST6GALNAC1 PPP1R3E
DRD2 TSSK6 SMCO3 TGM4 ABCC6 CNTN6 VWA7 NT5C3A CLEC4G SURF2 FAM20B S100A5 CSTA H1-8 CS PARP3

Silenced gene: ALKBH7
